# CPC006 VCAP 24H-qs 11-10.0

Organism: Homo sapiens
Source: Enrichr library LINCS L1000 Chem Pert
Set type: genes differentially expressed after treatment with a drug or compound
Resource: https://clue.io/

Up-regulated or higher (36):
LILRB3, FAM53B, TDRD3, OR10J1, ST8SIA3, FMO2, DPP3, FLT1, CDC25B, TBC1D1, CDKN2D, ARHGEF3, CEP72, ZNF821, ETV2, CTTN, ACTL8, HBB, AKT1, FUBP1, HAX1, PKP3, PPFIBP2, GPAA1, FLNA,
GNAI2, MIA2, HNRNPA3, ATP5MJ, HCCS, ITGB5, HLF, AVIL, JUN, FOXF1, ATXN2L

Down-regulated or lower (8):
ABCA6, ARHGAP28, BATF, CAMK2G, DKC1, DSG2, NPM1, TENT4A
